Set: LJP005 HT29 24H-AS-601245-3.33
Species: Homo sapiens
Database: Enrichr library LINCS L1000 Chem Pert
Set type: genes differentially expressed after treatment with a drug or compound
Resource: https://clue.io/

Up-regulated or higher (40):
KLK5, CXCL14, RNF11, HTATIP2, IL1R2, ZBTB18, TSPAN12, RBM47, PERP, SLC3A1, RAB31, ASCL1, SLC15A2, NDRG1, IFRD1, GSN, H2AC6, UGCG, HYOU1, KLF10, SNX2, CYP1B1, GPX3, CCNB2, GPRC5B,
TXNIP, BAG3, CDKN1A, FOXO4, TARP, TSPAN8, CSTB, PDGFD, CTSL, HPGD, RRAGC, CPB1, H2BC5, SLC7A11, FLNA

Down-regulated or lower (48):
- AKR7A2 (aldo-keto reductase family 7 member A2)
- ALOX5 (arachidonate 5-lipoxygenase)
- ASPN (asporin)
- BEX3 (brain expressed X-linked 3)
- BEX4 (brain expressed X-linked 4)
- CADM1 (cell adhesion molecule 1)
- CD99 (CD99 molecule (Xg blood group))
- CKAP4 (cytoskeleton associated protein 4)
- COL1A1 (collagen type I alpha 1 chain)
- COL1A2 (collagen type I alpha 2 chain)
- COL5A2 (collagen type V alpha 2 chain)
- COL6A1 (collagen type VI alpha 1 chain)
- COL6A2 (collagen type VI alpha 2 chain)
- CPA3 (carboxypeptidase A3)
- DLK1 (delta like non-canonical Notch ligand 1)
- EDNRA (endothelin receptor type A)
- EIF5A (eukaryotic translation initiation factor 5A)
- H1-0 (H1.0 linker histone)
- HACD1 (3-hydroxyacyl-CoA dehydratase 1)
- HK2 (hexokinase 2)
- HLA-DQA1 (major histocompatibility complex, class II, DQ alpha 1)
- HLA-DQB1 (major histocompatibility complex, class II, DQ beta 1)
- IFRD2 (interferon related developmental regulator 2)
- IGHM (immunoglobulin heavy constant mu)
- LMCD1 (LIM and cysteine rich domains 1)
- LOC388796
- LOXL1 (lysyl oxidase like 1)
- MLPH (melanophilin)
- MME (membrane metalloendopeptidase)
- MOXD1 (monooxygenase DBH like 1)
- MYH10 (myosin heavy chain 10)
- NEBL (nebulette)
- NIPSNAP1 (nipsnap homolog 1)
- PAPSS2 (3'-phosphoadenosine 5'-phosphosulfate synthase 2)
- PDE4B (phosphodiesterase 4B)
- PDZRN3 (PDZ domain containing ring finger 3)
- PRDX2 (peroxiredoxin 2)
- PRKACB (protein kinase cAMP-activated catalytic subunit beta)
- RHOBTB3 (Rho related BTB domain containing 3)
- RPS4Y1 (ribosomal protein S4 Y-linked 1)
- RTN1 (reticulon 1)
- SCUBE2 (signal peptide, CUB domain and EGF like domain containing 2)
- SERPINA1 (serpin family A member 1)
- SLC25A6 (solute carrier family 25 member 6)
- SLC29A1 (solute carrier family 29 member 1 (Augustine blood group))
- SLC2A10 (solute carrier family 2 member 10)
- SORD (sorbitol dehydrogenase)
- SPP1 (secreted phosphoprotein 1)
